Organism: Homo sapiens
Source: Enrichr library LINCS L1000 Chem Pert
Set type: genes differentially expressed after treatment with a drug or compound
Resource: https://clue.io/

Up-regulated or higher (79):
- ADAMTS8 (ADAM metallopeptidase with thrombospondin type 1 motif 8)
- ADCK2 (aarF domain containing kinase 2)
- ADCYAP1R1 (ADCYAP receptor type I)
- AKIRIN2-AS1
- AKR1A1 (aldo-keto reductase family 1 member A1)
- AKTIP (AKT interacting protein)
- APOA1 (apolipoprotein A1)
- ARHGAP28 (Rho GTPase activating protein 28)
- ARMCX6 (armadillo repeat containing X-linked 6)
- ART3 (ADP-ribosyltransferase 3 (inactive))
- ATOSB (atos homolog B)
- ATP2B4 (ATPase plasma membrane Ca2+ transporting 4)
- BLK (BLK proto-oncogene, Src family tyrosine kinase)
- BRAP (BRCA1 associated protein)
- CACNA1I (calcium voltage-gated channel subunit alpha1 I)
- CAND1 (cullin associated and neddylation dissociated 1)
- CASKIN2 (CASK interacting protein 2)
- CCND2 (cyclin D2)
- CEP68 (centrosomal protein 68)
- CEP97 (centrosomal protein 97)
- CLCNKB (chloride voltage-gated channel Kb)
- CLN8 (CLN8 transmembrane ER and ERGIC protein)
- CLU (clusterin)
- COL4A3 (collagen type IV alpha 3 chain)
- CUL9 (cullin 9)
- CYP1A2 (cytochrome P450 family 1 subfamily A member 2)
- DECR2 (2,4-dienoyl-CoA reductase 2)
- DPYSL4 (dihydropyrimidinase like 4)
- DR1 (down-regulator of transcription 1)
- DTNA (dystrobrevin alpha)
- ENSA (endosulfine alpha)
- EP300 (EP300 lysine acetyltransferase)
- EPB41L1 (erythrocyte membrane protein band 4.1 like 1)
- FGA (fibrinogen alpha chain)
- FOSL1 (FOS like 1, AP-1 transcription factor subunit)
- FOXM1 (forkhead box M1)
- FZD1 (frizzled class receptor 1)
- GAS2 (growth arrest specific 2)
- IBTK (inhibitor of Bruton tyrosine kinase)
- ICE1 (interactor of little elongation complex ELL subunit 1)
- IDUA (alpha-L-iduronidase)
- IGFBP1 (insulin like growth factor binding protein 1)
- INVS (inversin)
- IQCH (IQ motif containing H)
- ITIH3 (inter-alpha-trypsin inhibitor heavy chain 3)
- KNL1 (kinetochore scaffold 1)
- L1CAM (L1 cell adhesion molecule)
- LOC100507619
- MIA2 (MIA SH3 domain ER export factor 2)
- NEMP1 (nuclear envelope integral membrane protein 1)
- NEU2 (neuraminidase 2)
- NOX4 (NADPH oxidase 4)
- PIGF (phosphatidylinositol glycan anchor biosynthesis class F)
- POLR1HASP (POLR1H antisense, pseudogene)
- PPAN (peter pan homolog)
- PPP1CA (protein phosphatase 1 catalytic subunit alpha)
- PTK2B (protein tyrosine kinase 2 beta)
- RNF34 (ring finger protein 34)
- SEMA3B (semaphorin 3B)
- SHTN1 (shootin 1)
- SMYD3 (SET and MYND domain containing 3)
- TCF12 (transcription factor 12)
- TERF1 (telomeric repeat binding factor 1)
- TGFB1 (transforming growth factor beta 1)
- TRIM3 (tripartite motif containing 3)
- ULK2 (unc-51 like autophagy activating kinase 2)
- WASHC3 (WASH complex subunit 3)
- WFDC8 (WAP four-disulfide core domain 8)
- WWC2 (WW and C2 domain containing 2)
- XYLB (xylulokinase)
- ZFAND5 (zinc finger AN1-type containing 5)
- ZNF839 (zinc finger protein 839)
- ZNF84 (zinc finger protein 84)
- ZNF93 (zinc finger protein 93)
- ZNHIT1 (zinc finger HIT-type containing 1)
- ZNRF4 (zinc and ring finger 4)
- ZP2 (zona pellucida glycoprotein 2)
- ZRSR2 (zinc finger CCCH-type, RNA binding motif and serine/arginine rich 2)
- ZSCAN12 (zinc finger and SCAN domain containing 12)

Down-regulated or lower (113):
- ACAT1 (acetyl-CoA acetyltransferase 1)
- ACAT2 (acetyl-CoA acetyltransferase 2)
- ADAMTS2 (ADAM metallopeptidase with thrombospondin type 1 motif 2)
- ADAMTS9 (ADAM metallopeptidase with thrombospondin type 1 motif 9)
- ADM (adrenomedullin)
- ADRB2 (adrenoceptor beta 2)
- ADSL (adenylosuccinate lyase)
- AKR1C1 (aldo-keto reductase family 1 member C1)
- ALOX5AP (arachidonate 5-lipoxygenase activating protein)
- ANXA11 (annexin A11)
- ANXA7 (annexin A7)
- AOX1 (aldehyde oxidase 1)
- APOE (apolipoprotein E)
- AQP1 (aquaporin 1 (Colton blood group))
- ARSD (arylsulfatase D)
- ASMT (acetylserotonin O-methyltransferase)
- ATP2B2 (ATPase plasma membrane Ca2+ transporting 2)
- ATP6V0A2 (ATPase H+ transporting V0 subunit a2)
- ATP6V0C (ATPase H+ transporting V0 subunit c)
- ATXN7L1 (ataxin 7 like 1)
- B4GALT1 (beta-1,4-galactosyltransferase 1)
- BABAM2 (BRISC and BRCA1 A complex member 2)
- BACE2 (beta-secretase 2)
- BECN1 (beclin 1)
- BMP7 (bone morphogenetic protein 7)
- C2 (complement C2)
- C2CD2 (C2 calcium dependent domain containing 2)
- C6orf47 (chromosome 6 open reading frame 47)
- CACNB1 (calcium voltage-gated channel auxiliary subunit beta 1)
- CASP3 (caspase 3)
- CCDC33 (coiled-coil domain containing 33)
- CCDC40 (coiled-coil domain 40 molecular ruler complex subunit)
- CCHCR1 (coiled-coil alpha-helical rod protein 1)
- CCL18 (C-C motif chemokine ligand 18)
- CD163 (CD163 molecule)
- CD33 (CD33 molecule)
- CENPC (centromere protein C)
- CENPM (centromere protein M)
- CEP57 (centrosomal protein 57)
- CEP83 (centrosomal protein 83)
- CERS4 (ceramide synthase 4)
- COBLL1 (cordon-bleu WH2 repeat protein like 1)
- COG7 (component of oligomeric golgi complex 7)
- COL4A1 (collagen type IV alpha 1 chain)
- COPS7B (COP9 signalosome subunit 7B)
- COPS8 (COP9 signalosome subunit 8)
- CPA4 (carboxypeptidase A4)
- CPNE3 (copine 3)
- CRISP1 (cysteine rich secretory protein 1)
- CRLF2 (cytokine receptor like factor 2)
- CROCC (ciliary rootlet coiled-coil, rootletin)
- CTSD (cathepsin D)
- DBP (D-box binding PAR bZIP transcription factor)
- DCPS (decapping enzyme, scavenger)
- DGCR6L (DiGeorge syndrome critical region gene 6 like)
- DLG3 (discs large MAGUK scaffold protein 3)
- DOCK6 (dedicator of cytokinesis 6)
- DSG2 (desmoglein 2)
- DUSP3 (dual specificity phosphatase 3)
- EBP (EBP cholestenol delta-isomerase)
- EDA (ectodysplasin A)
- EML3 (EMAP like 3)
- EPHB3 (EPH receptor B3)
- ERP44 (endoplasmic reticulum protein 44)
- ETF1 (eukaryotic translation termination factor 1)
- ETS2 (ETS proto-oncogene 2, transcription factor)
- EXOC6B (exocyst complex component 6B)
- EXTL1 (exostosin like glycosyltransferase 1)
- FGFR2 (fibroblast growth factor receptor 2)
- FLOT1 (flotillin 1)
- FOS (Fos proto-oncogene, AP-1 transcription factor subunit)
- FOXA2 (forkhead box A2)
- FRY (FRY microtubule binding protein)
- GABRE (gamma-aminobutyric acid type A receptor subunit epsilon)
- GATA3 (GATA binding protein 3)
- GCLM (glutamate-cysteine ligase modifier subunit)
- GGCX (gamma-glutamyl carboxylase)
- HADHB (hydroxyacyl-CoA dehydrogenase trifunctional multienzyme complex subunit beta)
- HDC (histidine decarboxylase)
- HEXIM1 (HEXIM P-TEFb complex subunit 1)
- HIKESHI (heat shock protein nuclear import factor hikeshi)
- HMBS (hydroxymethylbilane synthase)
- HOXD10 (homeobox D10)
- HS2ST1 (heparan sulfate 2-O-sulfotransferase 1)
- ICOS (inducible T cell costimulator)
- IFNA2 (interferon alpha 2)
- IKBKE (inhibitor of nuclear factor kappa B kinase subunit epsilon)
- INPP1 (inositol polyphosphate-1-phosphatase)
- JADE2 (jade family PHD finger 2)
- KHDC4 (KH domain containing 4, pre-mRNA splicing factor)
- LAMA3 (laminin subunit alpha 3)
- LHX1 (LIM homeobox 1)
- LSR (lipolysis stimulated lipoprotein receptor)
- MAPKAPK5 (MAPK activated protein kinase 5)
- MNAT1 (MNAT1 component of CDK activating kinase)
- MRPS2 (mitochondrial ribosomal protein S2)
- NAXD (NAD(P)HX dehydratase)
- NPC1 (NPC intracellular cholesterol transporter 1)
- NPRL2 (NPR2 like, GATOR1 complex subunit)
- OXA1L (OXA1L mitochondrial inner membrane insertase)
- PAK6 (p21 (RAC1) activated kinase 6)
- PGAP4 (post-GPI attachment to proteins GalNAc transferase 4)
- PIN1 (peptidylprolyl cis/trans isomerase, NIMA-interacting 1)
- PSG6 (pregnancy specific beta-1-glycoprotein 6)
- PSME2 (proteasome activator subunit 2)
- RAI14 (retinoic acid induced 14)
- RBM15B (RNA binding motif protein 15B)
- RBM6 (RNA binding motif protein 6)
- RNH1 (ribonuclease/angiogenin inhibitor 1)
- RSRP1 (arginine and serine rich protein 1)
- SCP2 (sterol carrier protein 2)
- TPD52L2 (TPD52 like 2)
- TSPAN6 (tetraspanin 6)

Gene set: CPC006 NCIH508 6H-nsc 23766-160.0
